CPC007 HT29 24H-ncgc00187945-01-10.0
Homo sapiens, Enrichr library LINCS L1000 Chem Pert

Set type: genes differentially expressed after treatment with a drug or compound
Resource: https://clue.io/

Up-regulated or higher (47):
NOTCH1, KRT16, CBFA2T2, AMDHD2, KLHL22, ATAD2, NAXD, CA12, POU5F1P4, ABL1, KRT15, ARID4B, ADH5, ALDOC, ZNF862, TMEM230, ANKRD12, CD81, ASS1, JUN, DNAH9, BATF, ARHGAP28, ASRGL1, EP300,
HTR5A, APOE, NUP214, DSG2, PDIA6, GHR, CDK2, AMT, EDA, COPS8, IGFBP1, COPS7B, CLPX, DHRS9, ALOX5AP, ARHGEF18, MFNG, CFAP45, CLCA2, IGFBP2, ITGB5, LIMK1

Down-regulated or lower (16):
- CADM4 (cell adhesion molecule 4)
- BIN3-IT1 (BIN3 intronic transcript 1)
- WASHC3 (WASH complex subunit 3)
- DRD1 (dopamine receptor D1)
- GTF2E2 (general transcription factor IIE subunit 2)
- AGRN (agrin)
- ALDH6A1 (aldehyde dehydrogenase 6 family member A1)
- TRAM2 (translocation associated membrane protein 2)
- FBXO11 (F-box protein 11)
- CAND1 (cullin associated and neddylation dissociated 1)
- BEND5 (BEN domain containing 5)
- TBXA2R (thromboxane A2 receptor)
- FGFR3 (fibroblast growth factor receptor 3)
- KNL1 (kinetochore scaffold 1)
- ITIH4 (inter-alpha-trypsin inhibitor heavy chain 4)
- ATP6V0A1 (ATPase H+ transporting V0 subunit a1)
